Set: CRCGN011_HEPG2_24H:L15
Species: Homo sapiens
Database: Harmonizome dataset Carcinogenome Chemical Perturbation Carcinogenicity Signatures
Description: 4-nitro-o-phenylenediamine 10.0 um perturbation at 24 h in HEPG2 (Carcinogenome)
Set type: small molecule perturbation
Association: gene-small molecule perturbation associations by differential expression of gene following small molecule perturbation
Measurement: gene expression by L1000 assay

Increased expression (75):
- ABHD6 (abhydrolase domain containing 6, acylglycerol lipase)
- TXNRD1 (thioredoxin reductase 1)
- MLLT11 (MLLT11 transcription factor 7 cofactor)
- CTSL (cathepsin L)
- PPARG (peroxisome proliferator activated receptor gamma)
- SQOR (sulfide quinone oxidoreductase)
- LAGE3 (L antigen family member 3)
- BACE2 (beta-secretase 2)
- NUDT9 (nudix hydrolase 9)
- CHMP6 (charged multivesicular body protein 6)
- CSK (C-terminal Src kinase)
- ABCB6 (ATP binding cassette subfamily B member 6 (LAN blood group))
- TLR4 (toll like receptor 4)
- CCL2 (C-C motif chemokine ligand 2)
- STK10 (serine/threonine kinase 10)
- ABHD4 (abhydrolase domain containing 4, N-acyl phospholipase B)
- HMOX1 (heme oxygenase 1)
- CHN1 (chimerin 1)
- NFIL3 (nuclear factor, interleukin 3 regulated)
- EVL (Enah/Vasp-like)
- COL11A1 (collagen type XI alpha 1 chain)
- MYC (MYC proto-oncogene, bHLH transcription factor)
- CCNF (cyclin F)
- EPN2 (epsin 2)
- SQSTM1 (sequestosome 1)
- SRC (SRC proto-oncogene, non-receptor tyrosine kinase)
- PIR (pirin)
- NR1H2 (nuclear receptor subfamily 1 group H member 2)
- PHKA1 (phosphorylase kinase regulatory subunit alpha 1)
- C2CD2 (C2 calcium dependent domain containing 2)
- ZDHHC24 (zDHHC palmitoyltransferase 24)
- HSPA1A (heat shock protein family A (Hsp70) member 1A)
- CYB561D2 (cytochrome b561 family member D2)
- UPP1 (uridine phosphorylase 1)
- CLPB (ClpB family mitochondrial disaggregase)
- TREM1 (triggering receptor expressed on myeloid cells 1)
- BLMH (bleomycin hydrolase)
- MEST (mesoderm specific transcript)
- NMU (neuromedin U)
- TPD52L2 (TPD52 like 2)
- TMEM134 (transmembrane protein 134)
- RND1 (Rho family GTPase 1)
- TMEM268 (transmembrane protein 268)
- C1QL1 (complement C1q like 1)
- RCE1 (Ras converting CAAX endopeptidase 1)
- DOLK (dolichol kinase)
- KEAP1 (kelch like ECH associated protein 1)
- CHAC1 (ChaC glutathione specific gamma-glutamylcyclotransferase 1)
- EXT2 (exostosin glycosyltransferase 2)
- ABL1 (ABL proto-oncogene 1, non-receptor tyrosine kinase)
- NOL8 (nucleolar protein 8)
- ZFAND5 (zinc finger AN1-type containing 5)
- PAK1IP1 (PAK1 interacting protein 1)
- MGST3 (microsomal glutathione S-transferase 3)
- CYCS (cytochrome c, somatic)
- SLC16A5 (solute carrier family 16 member 5)
- ALDH3A1 (aldehyde dehydrogenase 3 family member A1)
- FASTKD5 (FASTK mitochondrial RNA regulator 5)
- MTX2 (metaxin 2)
- DPP3 (dipeptidyl peptidase 3)
- PM20D1 (peptidase M20 domain containing 1)
- GCLC (glutamate-cysteine ligase catalytic subunit)
- BAD (BCL2 associated agonist of cell death)
- HGD (homogentisate 1,2-dioxygenase)
- FBXL2 (F-box and leucine rich repeat protein 2)
- LGSN (lengsin, lens protein with glutamine synthetase domain)
- NEDD4 (NEDD4 E3 ubiquitin protein ligase)
- KLRC1 (killer cell lectin like receptor C1)
- NOSIP (nitric oxide synthase interacting protein)
- SLC67A1 (solute carrier family 67 member 1)
- IARS1 (isoleucyl-tRNA synthetase 1)
- MAPKAPK5 (MAPK activated protein kinase 5)
- PGC (progastricsin)
- PSMD14 (proteasome 26S subunit, non-ATPase 14)
- CTAGE8 (CTAGE family member 8)

Decreased expression (70):
- LDHD (lactate dehydrogenase D)
- LAP3 (leucine aminopeptidase 3)
- NT5DC2 (5'-nucleotidase domain containing 2)
- STUB1 (STIP1 homology and U-box containing protein 1)
- CDKN1B (cyclin dependent kinase inhibitor 1B)
- ST6GALNAC2 (ST6 N-acetylgalactosaminide alpha-2,6-sialyltransferase 2)
- TSEN2 (tRNA splicing endonuclease subunit 2)
- THAP11 (THAP domain containing 11)
- TM9SF3 (transmembrane 9 superfamily member 3)
- PPP2R3C (protein phosphatase 2 regulatory subunit B''gamma)
- CRK (CRK proto-oncogene, adaptor protein)
- MAP7 (microtubule associated protein 7)
- RFC2 (replication factor C subunit 2)
- FGFR4 (fibroblast growth factor receptor 4)
- PEG10 (paternally expressed 10)
- XPO7 (exportin 7)
- OXA1L (OXA1L mitochondrial inner membrane insertase)
- GNAS (GNAS complex locus)
- UGDH (UDP-glucose 6-dehydrogenase)
- RGS2 (regulator of G protein signaling 2)
- PKIG (cAMP-dependent protein kinase inhibitor gamma)
- PCNA (proliferating cell nuclear antigen)
- ADI1 (acireductone dioxygenase 1)
- ARMCX3 (armadillo repeat containing X-linked 3)
- CSTF2 (cleavage stimulation factor subunit 2)
- ARMCX1 (armadillo repeat containing X-linked 1)
- CHEK1 (checkpoint kinase 1)
- GNA11 (G protein subunit alpha 11)
- RTCB (RNA 2',3'-cyclic phosphate and 5'-OH ligase)
- GPRASP1 (G protein-coupled receptor associated sorting protein 1)
- FBXO3 (F-box protein 3)
- PRX (periaxin)
- KIF13B (kinesin family member 13B)
- MAGEF1 (MAGE family member F1)
- ARMCX6 (armadillo repeat containing X-linked 6)
- ITGB1BP1 (integrin subunit beta 1 binding protein 1)
- ZNF253 (zinc finger protein 253)
- CCDC69 (coiled-coil domain containing 69)
- PRKD3 (protein kinase D3)
- SNTB2 (syntrophin beta 2)
- CROT (carnitine O-octanoyltransferase)
- F2R (coagulation factor II thrombin receptor)
- NFKBIA (NFKB inhibitor alpha)
- E2F5 (E2F transcription factor 5)
- TOB2 (transducer of ERBB2, 2)
- PHF10 (PHD finger protein 10)
- GDPD3 (glycerophosphodiester phosphodiesterase domain containing 3)
- CEACAM7 (CEA cell adhesion molecule 7)
- ZNF586 (zinc finger protein 586)
- IQSEC1 (IQ motif and Sec7 domain ArfGEF 1)
- NGRN (neugrin, neurite outgrowth associated)
- PRRG4 (proline rich and Gla domain 4)
- HMGA2 (high mobility group AT-hook 2)
- CNTFR (ciliary neurotrophic factor receptor)
- POM121 (POM121 transmembrane nucleoporin)
- FRAT2 (FRAT regulator of Wnt signaling pathway 2)
- IL19 (interleukin 19)
- IMP4 (IMP U3 small nucleolar ribonucleoprotein 4)
- HCK (HCK proto-oncogene, Src family tyrosine kinase)
- RHOT2 (ras homolog family member T2)
- CDKN2C (cyclin dependent kinase inhibitor 2C)
- NUBPL (NUBP iron-sulfur cluster assembly factor, mitochondrial)
- TRAPPC4 (trafficking protein particle complex subunit 4)
- AMT (aminomethyltransferase)
- ZKSCAN1 (zinc finger with KRAB and SCAN domains 1)
- TSPYL1 (TSPY like 1)
- RFTN1 (raftlin, lipid raft linker 1)
- XRCC6 (X-ray repair cross complementing 6)
- TNXB (tenascin XB)
- NR2F2 (nuclear receptor subfamily 2 group F member 2)
